Organism: Mus musculus
Source: Enrichr library Gene Perturbations from GEO
Set type: genes differentially expressed after knockdown, knockout, mutation or overexpression of the named gene
Resource: http://www.ncbi.nlm.nih.gov/geo/

Up-regulated or higher (327):
2700049A03Rik, 9130221H12Rik, Ccr9, Adnp, AI504432, Akap13, Akap8, Ankhd1, Ankrd50, Anp32e, Ap3s1, Arf3, Arf4, Arhgap15, Arhgdib, Arid1a, Arid2, Atf7ip, Atp13a3, Atp6-ps, Atrx, Atxn2l, Avl9, AY036118, Baz2a,
BC005537, Bclaf1, Bhlhb9, Bltp1, Bptf, Btaf1, Bzw1, Calr, Camk4, Ccnl1, Ccnt2, Cct4, Cd1d2, Cd2, Cd2ap, Cd53, Cd96, Cdc42, Cep97, Chmp1b, Clk1, Cmpk1, Cnot1, Cnot6, Cox6c,
Cpsf6, Crebbp, Csde1, Csprs, Ctcf, Ctnnb1, Ctse, Ctsl, Cyb5a, Cyb5d1, Cyld, Dazap2, Ddx42, Ddx5, Dennd4c, Dhx36, Dhx9, Dnajb9, Dock10, Dock11, Dpp4, Dpp8, Dynlt1a, Eif2s3x, Eif3a,
Eif3e, Eif4a1, Eif4a2, Eif5, Ep300, Epc2, Erbin, Ero1b, Esyt2, Exoc6, Fxr1, Fyb1, Gatad2b, Gdpd3, Ggnbp2, Glcci1, Gls, Gm13363, Gm15446, Gm15466, Gm15772, Gm5643, Gm8580, Gmfb, Gnai3,
Gng10, Gpbp1, Gpbp1l1, Gsk3b, H3f5, Hmgn5, Hnrnpa2b1, Hnrnpc, Hnrnpd, Hnrnpl, Hnrnpu, Hsp90aa1, Hspa8, Il6st, Itm2a, Jak1, Kdm3a, Kdm5a, Kdm5b, Kdm6a, Khdrbs1, Kif21b, Klhl24, Kpna4, Lnpep,
Lyst, Macf1, Mapre1, Marcks, Matr3, Pcm1, Med1, Mga, Mgst2, Mia2, Mid1, Mir181b-1, Mir682, Mir703, Msl2, mt-Co2, Mtf2, Myb, Mysm1, Naca, Nav2, Ndufc2, Nedd4, Nipbl, Nktr,
Npm1, Nr2c2, Nup153, Nup98, Nxf1, Ogt, Osbpl8, Paip1, Paip2, Pan3, Papola, Papolg, Pbrm1, Pcf11, Pcmtd2, Pdcd4, Pds5a, Pecam1, Pfn1, Phf14, Phxr2, Pik3ca, Pnrc2, Ppid, Ppp2r5a,
Ppp3cb, Prpf40a, Prpf4b, Prrc2c, Ptprc, Pum1, Pum2, Qrich1, Rab2a, Rabgap1, Ranbp2, Rap1a, Rasa1, Rb1, Rbm12b2, Rbm25, Rbm26, Rbm39, Rbmx, Rbmxl1, Rfx7, Rlf, Rmnd5a, Rn7sk, Rnf38,
Rnu2-10, Rny3, Rock1, Rpl10a, Rpl12, Rpl17, Rpl31, Rpl39, Rpl4, Rpl5, Rpl7, Rps15a, Rps15a-ps6, Rps16-ps2, Rps20, Rps29, Rps3a1, Rps4x, Rps6, Rps9, Rs5-8s1, Rtf1, Sbno1, Scaf8, Scarb2,
Septin7, Serinc1, Serp1, Setd2, Setx, Sf3b1, Sh2d1a, Sh3bgrl3, Skp1, Slc15a2, Smap2, Smc3, Smc4, Smc6, Snora16a, Snora3, Snora34, Snord14d, Snord14e, Snord16a, Snord22, Snord32a, Snord33, Snord3a, Snord3b4,
Snord47, Snord49b, Snord55, Snord57, Snord61, Snord73b, Snord82, Snrnp70, Snrpe, Socs4, Son, Sp100, Spopl, Sptbn1, Srrm2, Srsf6, Srsf7, Ssb, Stag2, Stk17b, Stk26, Suco, Suz12, Syncrip, Taf1b,
Taok1, Tasor, Tax1bp1, Tcf12, Tent2, Tespa1, Themis, Tia1, Tlk2, Tm9sf3, Tmem123, Tmsb10, Top2b, Tox, Tpr, Trat1, Trav14-1, Trav7-4, Trim59, Trp53inp1, Trpm7, Tube1, Tug1, Tut7, Txnip,
Ube2d1, Ube2d3, Ube2h, Usp9x, Vim, Wapl, Wdr26, Xist, Xpo1, Yme1l1, Ythdc1, Ythdf3, Ywhae, Zc3h13, Zfc3h1, Zfp1006, Zfp280d, Zfp292, Zfp62, Zfp638, Zfp781b, Zfp932, Zfp992, Zfr, Zmym2,
Znrf1, Zyg11b

Down-regulated or lower (273):
4930523C07Rik, 6430706D22Rik, A730008H23Rik, Abcc5, Abcg1, Acaa2, Acp5, Actb, Actg1, Agfg2, Agtrap, Aldoa, Ankrd6, Anxa2, Anxa5, Aqp11, Arhgap45, Arl6ip1, Arpc5, Asf1b, Atp10a, Atp5f1a, Atp5f1b, Atp5f1c, Atp5f1d,
Atp5pf, Atxn10, Babam1, Bcl11b, Bmf, Btg1, Btg2, Bub1b, Cacna1e, Calm2, Calm3, Carmil2, Ccm2, Ccna2, Ccnd3, Cct2, Cd3d, Cd3e, Cd3g, Cd5, Cd52, Cd8a, Cd8b1, Cdca4, Cdca7,
Cdv3, Cfl1, Chtf8, Cldn4, Clic1, Cmah, Cnn3, Colq, Coro1a, Coro1b, Csnk2b, Csrnp1, Csrp1, Ctbp1, Ctsd, Cxcr4, Cyba, D17H6S56E-5, Dapk1, Ddx3y, Desi1, Dhrs3, Dnai4, Dnajc15, Dntt,
Dock2, Edem1, Edf1, Eef1a1, Eef2, Eif3h, Emc3, Endou, Epsti1, Erdr1x, Ets2, Fam78a, Fbxl14, Fxyd5, Gbp11, Gbp4, Gbp8, Gimap6, Gm12070, Gm13238, Gm5523, Gm6682, Gm7334, Gnai2, Gnb1,
Gpi1, Gpx4, Gramd2b, H13, H1f1, H2-T25, H2ac19, H2ac22, H2ac23, H2ac7, H2az2, H2bc14, H2bc23, H2bc3, H2bc7, H2bc9, H3c10, H3c11, H3c14, H3c3, H4c1, H4c3, H4c4, H4c6, H4c9,
Hdac7, Hdgf, Hmgb2, Hnrnpa0, Hnrnpf, Ifngr1, Il4ra, Ilk, Itga4, Jpt1, Jund, Kcnn4, Lamp1, Laptm5, Lat, Lbr, Lck, Ldha, Ldhb, Ldlrad3, Ldlrad4, Leprotl1, Lgals9, Lig4, Lman2l,
Lmo4, Lpar6, Lrrc8c, Ly6d, Ly6e, Map4k2, Mbnl1, Mdh2, Mef2a, Mier1, Mir207, Mki67, Mprip, Mrps23, Psap, Mxd4, Myl12b, Nabp1, Nap1l4, Ndrg3, Nfatc3, Nfkbia, Nono, Nr3c1, Nsa2,
Or6c8, Park7, Pcbp1, Pcbp2, Pcnp, Plekhb2, Plk1, Plxdc1, Plxnd1, Pnp2, Ppdpf, Ppp1ca, Ppp1cc, Ppp6r1, Prep, Prex1, Cap1, Psmb7, Ptma, Ptp4a3, Ptprcap, Rab6b, Rac2, Rag1, Ranbp1,
Rasgrp1, Rbm8a, Rcc2, Retreg3, Rgs10, Rhoa, Rmrp, Rn28s1, Rn4.5s, Rnasek, Rnf167, Rnf169, Rnf187, Rorc, Rpl13a, Rplp0, Rprl2, Rps26, Rps27rt, Rrm2, Rtn3, Saraf, Satb1, Scarna17, Selenof,
Selplg, Septin11, Serinc3, Serinc5, Sin3b, Slc16a5, Slc49a4, Slc6a19, Smarcd2, Smdt1, Smoc1, Snora61, Snord104, Snrpa, Soat1, Spint2, Spop, Sqstm1, Srsf2, Stx6, Sub1, Tcf3, Tcf7, Tdrd5, Tecpr1,
Thy1, Tle5, Tmem229b, Tmem50a, Tprg1l, Tpt1, Trav12-2, Trav7d-6, Trpc4ap, Tsc22d4, Tspan13, Tuba1a, Tuba1b, Tubb5, Txn1, Uba1, Ubl5, Utp25, Wdr1, Xbp1, Xrcc6, Ywhah, Ywhaz

Gene list: Tcf3 KO mouse GSE19923 sample 2167
Study: GSE19923
